Gene list: CPC018 A375 6H-rs 39604 hydrochloride-10.0
Species: Homo sapiens
Database: Enrichr library LINCS L1000 Chem Pert
Set type: genes differentially expressed after treatment with a drug or compound
Resource: https://clue.io/

Up-regulated or higher (19):
CCL25, CTF1, LHX1, GYS1, NAXD, NOTCH1, PTK2B, BATF, CDX1, SMC1A, CMPK1, CPNE3, GUF1, CACYBP, MVB12B, GNB5, GZMK, DSG2, CHRDL1

Down-regulated or lower (10):
- ZSCAN18 (zinc finger and SCAN domain containing 18)
- ZSCAN5A (zinc finger and SCAN domain containing 5A)
- GNL3L (G protein nucleolar 3 like)
- CDKN2D (cyclin dependent kinase inhibitor 2D)
- RETREG2 (reticulophagy regulator family member 2)
- PPP1R7 (protein phosphatase 1 regulatory subunit 7)
- ZSWIM1 (zinc finger SWIM-type containing 1)
- AMDHD2 (amidohydrolase domain containing 2)
- AKT1 (AKT serine/threonine kinase 1)
- APPBP2 (amyloid beta precursor protein binding protein 2)
